# CPC006 MDST8 6H-tgx-115-160.0

Organism: Homo sapiens
Source: Enrichr library LINCS L1000 Chem Pert
Set type: genes differentially expressed after treatment with a drug or compound
Resource: https://clue.io/

Up-regulated or higher (92):
- AAGAB (alpha and gamma adaptin binding protein)
- ACSF2 (acyl-CoA synthetase family member 2)
- ACTG1 (actin gamma 1)
- ADA (adenosine deaminase)
- ADCY2 (adenylate cyclase 2)
- ADSL (adenylosuccinate lyase)
- AGK (acylglycerol kinase)
- AGPAT1 (1-acylglycerol-3-phosphate O-acyltransferase 1)
- AKR1C1 (aldo-keto reductase family 1 member C1)
- ALG12 (ALG12 alpha-1,6-mannosyltransferase)
- ANK1 (ankyrin 1)
- ANKMY1 (ankyrin repeat and MYND domain containing 1)
- AP1S1 (adaptor related protein complex 1 subunit sigma 1)
- ARFGEF1 (ARF guanine nucleotide exchange factor 1)
- ARHGAP28 (Rho GTPase activating protein 28)
- ARID1A (AT-rich interaction domain 1A)
- ARIH1 (ariadne RBR E3 ubiquitin protein ligase 1)
- ATF2 (activating transcription factor 2)
- ATP2B1 (ATPase plasma membrane Ca2+ transporting 1)
- ATP2C1 (ATPase secretory pathway Ca2+ transporting 1)
- ATP5PD (ATP synthase peripheral stalk subunit d)
- ATP6AP2 (ATPase H+ transporting accessory protein 2)
- ATP6V0E1 (ATPase H+ transporting V0 subunit e1)
- ATP9A (ATPase phospholipid transporting 9A)
- ATXN2L (ataxin 2 like)
- BIRC2 (baculoviral IAP repeat containing 2)
- BLOC1S1 (biogenesis of lysosomal organelles complex 1 subunit 1)
- BTBD3 (BTB domain containing 3)
- BTNL2 (butyrophilin like 2)
- C1orf35 (chromosome 1 open reading frame 35)
- C5 (complement C5)
- CACNA1G (calcium voltage-gated channel subunit alpha1 G)
- CACNA1H (calcium voltage-gated channel subunit alpha1 H)
- CAPG (capping actin protein, gelsolin like)
- CAPN1 (calpain 1)
- CAPN10 (calpain 10)
- CD8B (CD8 subunit beta)
- CEP85 (centrosomal protein 85)
- CERS4 (ceramide synthase 4)
- CHD1L (chromodomain helicase DNA binding protein 1 like)
- CLDN18 (claudin 18)
- CLEC4A (C-type lectin domain family 4 member A)
- CLN8 (CLN8 transmembrane ER and ERGIC protein)
- CLTB (clathrin light chain B)
- COL16A1 (collagen type XVI alpha 1 chain)
- COPS7B (COP9 signalosome subunit 7B)
- CPN2 (carboxypeptidase N subunit 2)
- CRB1 (crumbs cell polarity complex component 1)
- CRELD2 (CRELD disulfide isomerase 2)
- CROCCP3 (CROCC pseudogene 3)
- CTBP1 (C-terminal binding protein 1)
- CYP3A4 (cytochrome P450 family 3 subfamily A member 4)
- DPT (dermatopontin)
- EI24 (EI24 autophagy associated transmembrane protein)
- EIF1AX (eukaryotic translation initiation factor 1A X-linked)
- ENDOU (endonuclease, poly(U) specific)
- ERBB3 (erb-b2 receptor tyrosine kinase 3)
- FZD2 (frizzled class receptor 2)
- GBE1 (1,4-alpha-glucan branching enzyme 1)
- GJD2 (gap junction protein delta 2)
- GPER1 (G protein-coupled estrogen receptor 1)
- GREM2 (gremlin 2, DAN family BMP antagonist)
- GTF2H3 (general transcription factor IIH subunit 3)
- GTPBP3 (GTP binding protein 3, mitochondrial)
- GYS1 (glycogen synthase 1)
- H2BC8 (H2B clustered histone 8)
- HESX1 (HESX homeobox 1)
- HK1 (hexokinase 1)
- KIF22 (kinesin family member 22)
- KIF5C (kinesin family member 5C)
- LEPR (leptin receptor)
- LMX1B (LIM homeobox transcription factor 1 beta)
- NPM1 (nucleophosmin 1)
- NPM3 (nucleophosmin/nucleoplasmin 3)
- NPR2 (natriuretic peptide receptor 2)
- PAGR1 (PAXIP1 associated glutamate rich protein 1)
- PIN1P1 (peptidylprolyl cis/trans isomerase, NIMA-interacting 1 pseudogene 1)
- PKP3 (plakophilin 3)
- PLCB3 (phospholipase C beta 3)
- PRKAR1A (protein kinase cAMP-dependent type I regulatory subunit alpha)
- PRKAR1B (protein kinase cAMP-dependent type I regulatory subunit beta)
- PTPN21 (protein tyrosine phosphatase non-receptor type 21)
- S100A13 (S100 calcium binding protein A13)
- SEC63 (SEC63 protein translocation regulator)
- SKA1 (spindle and kinetochore associated complex subunit 1)
- SKP1 (S-phase kinase associated protein 1)
- SLC5A6 (solute carrier family 5 member 6)
- SPACA9 (sperm acrosome associated 9)
- SYK (spleen associated tyrosine kinase)
- UBE2C (ubiquitin conjugating enzyme E2 C)
- VWA7 (von Willebrand factor A domain containing 7)
- WWC2 (WW and C2 domain containing 2)

Down-regulated or lower (66):
- AAK1 (AP2 associated kinase 1)
- ABCD3 (ATP binding cassette subfamily D member 3)
- ABL1 (ABL proto-oncogene 1, non-receptor tyrosine kinase)
- ALDOB (aldolase, fructose-bisphosphate B)
- APOOL (apolipoprotein O like)
- ARHGAP28 (Rho GTPase activating protein 28)
- ARL1 (ARF like GTPase 1)
- ASB8 (ankyrin repeat and SOCS box containing 8)
- ASS1 (argininosuccinate synthase 1)
- ATP2B2 (ATPase plasma membrane Ca2+ transporting 2)
- BATF (basic leucine zipper ATF-like transcription factor)
- BRWD1 (bromodomain and WD repeat domain containing 1)
- BZW1 (basic leucine zipper and W2 domains 1)
- CA12 (carbonic anhydrase 12)
- CASQ2 (calsequestrin 2)
- CBFA2T2 (CBFA2/RUNX1 partner transcriptional co-repressor 2)
- CD4 (CD4 molecule)
- CEP290 (centrosomal protein 290)
- CFAP45 (cilia and flagella associated protein 45)
- CIAPIN1 (cytokine induced apoptosis inhibitor 1)
- CNOT6 (CCR4-NOT transcription complex subunit 6)
- CR2 (complement C3d receptor 2)
- CREBL2 (cAMP responsive element binding protein like 2)
- CRIPT (CXXC repeat containing interactor of PDZ3 domain)
- DLGAP1 (DLG associated protein 1)
- DNAH17 (dynein axonemal heavy chain 17)
- DNTTIP2 (deoxynucleotidyltransferase terminal interacting protein 2)
- DSG2 (desmoglein 2)
- EAF2 (ELL associated factor 2)
- ECD (ecdysoneless cell cycle regulator)
- EED (embryonic ectoderm development)
- EIF4B (eukaryotic translation initiation factor 4B)
- EMP1 (epithelial membrane protein 1)
- EP400 (E1A binding protein p400)
- ERGIC3 (ERGIC and golgi 3)
- FAM120A (family with sequence similarity 120 member A)
- FPGS (folylpolyglutamate synthase)
- G6PC2 (glucose-6-phosphatase catalytic subunit 2)
- HADHA (hydroxyacyl-CoA dehydrogenase trifunctional multienzyme complex subunit alpha)
- HLA-DRA (major histocompatibility complex, class II, DR alpha)
- HNRNPH2 (heterogeneous nuclear ribonucleoprotein H2)
- HOOK2 (hook microtubule tethering protein 2)
- HSPH1 (heat shock protein family H (Hsp110) member 1)
- IFNA2 (interferon alpha 2)
- IGHM (immunoglobulin heavy constant mu)
- INAVA (innate immunity activator)
- ITCH (itchy E3 ubiquitin protein ligase)
- KIR3DL1 (killer cell immunoglobulin like receptor, three Ig domains and long cytoplasmic tail 1)
- LARP1 (La ribonucleoprotein 1, translational regulator)
- LDAH (lipid droplet associated hydrolase)
- LOC440434
- MAPK13 (mitogen-activated protein kinase 13)
- MELK (maternal embryonic leucine zipper kinase)
- MYO1F (myosin IF)
- NALF2 (NALCN channel auxiliary factor 2)
- NAXD (NAD(P)HX dehydratase)
- NHLRC2 (NHL repeat containing 2)
- NOTCH1 (notch receptor 1)
- NUP188 (nucleoporin 188)
- SMYD3 (SET and MYND domain containing 3)
- STK39 (serine/threonine kinase 39)
- STX1A (syntaxin 1A)
- TIMM9 (translocase of inner mitochondrial membrane 9)
- TNIP1 (TNFAIP3 interacting protein 1)
- TOMM70 (translocase of outer mitochondrial membrane 70)
- YRDC (yrdC N6-threonylcarbamoyltransferase domain containing)
